Set: SLC2A3
Organism: Homo sapiens
Source: Harmonizome dataset LINCS L1000 CMAP CRISPR Knockout Consensus Signatures
Set type: gene perturbation
Association: gene-gene associations by differential expression of gene A following perturbation of gene B
Measurement: gene expression by L1000 assay
solute carrier family 2 (facilitated glucose transporter), member 3.  (NCBI Entrez Gene Database, 6515)
Link: https://ncbi.nlm.nih.gov/gene/6515

Increased expression (250):
AMDHD2, DES, TXNIP, GPX3, CASP2, RPS4Y1, IGF2BP3, DMBT1, LSM5, AGR2, CPS1, MSRB2, CHEK2, NFKBIE, TGM2, AKR7A2, CFD, BCHE, PDE10A, ARHGEF12, RERE, ABCA3, SLC25A1, ADAMDEC1, CD163,
SPINT2, TMEM45A, MGP, CES1, KRT8, NTS, GPNMB, SFTPA2, ALDH1A1, MAOA, CHRDL1, UQCR10, ELP1, LPCAT1, EFEMP1, CNOT4, KRT18, PCGF2, MEF2C, IGFBP1, GALNT11, PMP22, SERPING1, NVL, REG1A,
FUCA1, USP7, OLFM1, TMED3, SHCBP1, TFPI, HMGN3, SNX11, TACC2, CENPM, PROCR, HAUS7, TSPAN8, AKT1, IFRD2, FNBP1L, TOP2A, GANAB, C1QB, TIMM22, NT5DC2, HOOK2, CST3, SFTPD, TRIP13,
CHP1, SUV39H1, GABRE, CHST2, SFTPB, NFKBIB, TESC, PLTP, VSIG4, POLD2, CDC25B, SRD5A1, SLC29A1, REG3A, LIMCH1, DLGAP5, AHNAK2, ECT2, HLA-DPA1, STAP2, THOC5, EPN2, SFTPC, LMO3, THOC7,
FANCL, RNPEP, GLOD4, EPHB6, TK1, DPM3, TMEM106C, MS4A6A, L1CAM, LGALS13, THAP7, IGSF3, PPL, CCL19, NXN, BCLAF1, FEN1, TRMT5, BSCL2, TRAPPC3, MACROD1, SELENOW, GSDME, RAB25, SERPINB6,
RUVBL1, ACTG2, DEGS1, BCAT2, POR, HDHD5, JUP, ASF1B, DROSHA, FBXO5, GOLPH3, CLTB, TBC1D9, MAFB, TMEM160, MARCO, SLC25A11, PGC, TENM1, CXCL9, PLD3, POLA2, DKC1, CTSH, PKP1,
ITPR3, TNFSF13, AMD1, P4HTM, RBPMS, ERP29, EXOSC4, CD36, SFN, GMDS, LDOC1, ELK3, E2F2, MTA2, DPYD, HNRNPR, RAMP1, KDM5D, ALDH4A1, SMARCB1, PLCB3, AKR1B10, AKR7A3, OGDH, CCL21,
ADGRL2, TIMM13, TTC38, RTN2, DCPS, DHRS1, SLIT2, GNG12, NUPR1, GUSB, UBE2S, C1QA, GALNT7, SERPINB3, RNASEH2A, ME1, TXNRD2, TNNC1, MAP3K4, ANOS1, DPT, EIF5A, TIMELESS, NBEA, BAD,
ACACA, CMAHP, SCGB1A1, GRAMD4, ADSL, GSTK1, FOXM1, TCEA2, YBX3, COLEC12, EFNA5, PODXL2, SPR, DAPK1, PRMT1, DHFR, TRPM4, DCLK1, CSRP1, PITX1, PLA1A, MMRN1, GCNT3, OBSL1, MRPL20,
TSPAN4, ATP5F1D, RFC2, TSPAN9, TMEM134, MCRS1, KIF18B, HDAC1, BANF1, TIA1, LIG1, CDT1, ABCC8, TMPRSS4, KLHDC2, SLC27A5, AP1M2, GALNT12, MCTP1, HNRNPL, EIF1AY, EPHX3, TLE5, NCAPD3, ABHD14A

Decreased expression (250):
CA2, LCN2, RGCC, ADD3, GPM6B, S100P, AREG, SIRT3, IFI44L, PLIN2, ATF3, SCGB1D2, TUBB2A, LTF, MX1, GATM, SCGB2A1, GOLT1B, CEACAM1, CLC, STC2, XIC, SCGB2A2, MXRA7, DLK1,
CEMIP, SERPINA1, ADIRF, KRT5, G0S2, GLIPR1, ISG15, MMP9, SNAI2, CRISP3, JMJD6, DEFA4, DHRS2, HTRA1, MMP8, SERPINE2, INHBA, CXCL10, CLDND1, PLSCR1, IFITM1, HMBOX1, ID3, EFHD1, NTRK2,
CEACAM8, AGT, BPI, APOD, PITX3, AZIN1, ADI1, ID4, IFI27, SERPINA5, SYT1, BTG3, CXCL8, PEG10, IFIT1, FEZ1, DNAJC6, CNN3, RSAD2, THBS1, RHOBTB3, OAS2, MARCKS, S100A12, TPBG,
CLIC5, LEF1, DNAJC12, EGR3, ZNF395, BEX1, PEG3, HMGCS2, ALDH5A1, NPTX2, ALOX5AP, FN1, CRABP2, AZGP1, ITM2C, DKK1, CHAC1, IGFBP5, CRK, CHKB, KRT23, EGR2, BAMBI, TUBB2B, POLR2D,
VCL, OLFM4, MAP1LC3B, NEBL, BEX4, LITAF, CFB, MAP7, MMD, RASGRP1, DDX21, FGFR3, GEM, ACTN1, UGT8, PSAT1, CST7, KRT14, H2AC6, SERPINI1, ARG1, IFI44, ANXA3, IVNS1ABP, CLDN10,
MFAP3L, THY1, PADI2, MPO, COG2, MS4A3, ABAT, DIPK1A, RAPGEF5, DNAJA3, CXCL12, LPAR1, LEFTY1, GJA1, ELANE, COL6A1, ALB, TIMP3, HBD, CEACAM6, HOXB2, TATDN2, ITPKB, RASSF2, MAL,
ANXA1, RTN4, WIPI1, PLP1, KLF7, AUTS2, FGF1, ENPP4, MYB, CHST15, SELL, SLC2A3, LMCD1, SH3BGR, SGCE, SPINK1, GGH, SCRG1, TRPS1, JAM3, CPE, RRAGC, ATP6V1C1, TRIM22, NID2,
CDH11, RAP1GDS1, ARMCX3, GOT1, EIF5, PPP1R16B, SCG5, FAM107A, PHLDA1, KLF6, ATP8B1, EGR1, RTP4, CHI3L1, FRZB, MMP13, CCN2, FBLN5, CKAP4, LY75, SLC2A10, NPIPB3, PRKCQ, SCNN1A, RCAN1,
GCLM, ITGAM, SEL1L, COLEC11, CLIC4, KLK6, RFTN1, CAST, ZNF281, LHFPL6, PLBD1, CX3CR1, FABP5, GFAP, SEMA5A, TARP, AMPD3, MAMLD1, CD200, MME, PRR5L, TSPAN5, POLG2, UCHL1, CTSG,
IPO13, PFKFB3, OAS3, NCF2, LGALS1, SLC35E3, RNASE3, OAT, ANPEP, ELL2, ZIC1, HERC6, TTLL7, RAP1B, CPB1, ASPA, PEA15, PLAU, MICAL2, PRG2, COL6A2, PTK2B, CHMP1B, SPON1, DNAJB9
